Organism: Homo sapiens
Source: Enrichr library RNAseq Automatic GEO Signatures Human
Set type: genes differentially expressed between conditions of a GEO RNA-seq study

Up-regulated or higher (250):
DYRK2, KLF10, SAT1, RCAN1, CHML, MTUS2, OR13K1P, SLC16A9, PTAFR, NECAP2, NFKB1, NFKBIB, DLC1, IER5, DUSP10, ELOVL5, C3orf52, FAM168A, TSC22D1, IL6ST, EBLN2, ZFP36, MAFF, LTA, TNFAIP3,
PPM1A, NKX3-1, RELB, SPRED1, MCAM, OR7E47P, EGR2, STX12, NFKBIE, PZP2P, FOS, ZNF644, OTUD1, JUN, CAMTA1, NLRP5, YPEL2, DNAJB5, OR7L1P, OR2AF1P, SLC2A6, TCIM, PHLDB2, NFKBIZ, INTS6L,
ZSWIM4, THUMPD2, ASNS, RP11-506B6.7, DUSP8, AREG, PILRB, CCN1, ZNF823, MED21, IER3, DNAAF4, WEE1, RP11-16E23.4, POGLUT1, PTGER4, TRAPPC2, LACC1, EGR1, PLEKHA4, RP11-631M6.2, ADNP2, KCNJ10, TMEM184B, CACFD1,
ABCG2, GRAMD2B, CDKAL1, NUAK2, IER2, EIF5AL1, CYLD, CCN2, COL5A3, SEC14L2, TNF, MAPK6, TVP23B, CBR4, NFATC1, DTNA, LTB, CXCL2, GTPBP2, ABCA5, TLR2, COL1A1, VASH2, POLR2J4, CLIC4P1,
N4BP3, CD83, ANXA11, NLGN4Y, PANX1, MIDEAS, SDCBP, CACNG8, ICAM1, GBP2, NR4A1, STAT5A, NOL4, DPP10, PSD, YBX2, NR4A3, SIX4, OPTN, VCL, EGR3, RIPK2, NAMPT, VMP1, KLHL5,
TNFRSF11B, DUSP3, KLF6, EDN1, PPP1R15A, ZBTB21, GRIN2A, MEAK7, CCNL1, LDLR, ARL5B, MAGOHB, ZBTB10, ELF3, NPR3, CAMK2A, ZNF217, FMNL3, ZFAND5, TPM4, TANK, ETS2, STIL, CD69, ATF3,
AC073333.1, TIMP2, LCA5L, GBP1, NFKB2, YAF2, IL18R1, CAMK4, IRF1, CLDN1, CXCL3, KDM6B, CLUHP3, THBS1, GPBP1, HNF1B, GPM6B, ITGA5, HMGN1P3, FOSB, MAP3K8, CEBPD, NAP1L4P1, CCL2, NFE2L3,
TPM1, CXCL1, KCNK10, ICOSLG, EFNA1, KCTD10, TRIM46, PNMA1, USP43, LCP1, ZFP36L1, ITGB6, REL, ZNF579, TIFA, SERTAD2, CYB5D1, ENC1, SPN, NFKBID, MCTS1, PDZD2, RASGRP4, EFEMP1, GADD45A,
CXCL8, STYK1, ZC3H12C, RP11-402K9.1, RUNX2, GSDMA, EPPK1, CLEC2D, GCH1, IFIH1, RAB3IP, ICAM4, AMD1P4, ITPKC, ANXA2, RNASEK, ALS2CL, TIMP3, GSTCD, THAP10, POLH, PRAG1, SLC25A25, ZMYND15, SELE,
PPP4R1L, CYP4Z2P, DAGLB, NFKBIA, DCAF4, GALK1, RNF223, MOB3C, GNL1, GPATCH2L, OSGIN2, BIRC3, GCSAM, PTGES3P1, CRISPLD1, PATL1, EEF1DP3, GATA6, STARD4, RGS16, B4GALT1, PPARGC1A, FILIP1L, SH2D3A, RP11-198M15.1

Down-regulated or lower (250):
AAAS, AASDHPPT, AC007256.5, AC007906.1, AC027612.6, AC096949.1, AC136352.3, ACADL, ACVR1B, ADH5, AGAP3, AIP, AK4, AKAP8L, ANKRD20A1, ANKRD34A, ANXA2R, ARHGAP32, ARHGEF18, ARL4A, ARL4C, ARMH4, ASB14, ASB7, ASCL1,
ASPH, ATIC, ATP6V1H, B4GALT3, BCL2L2, C17orf58, C2CD2L, CARM1, CASP4, CBR1, CBX8, CCNG2, CCSAP, CDK4, CDK5, CELSR2, CEP15, CES5AP1, CFAP298, CHPT1, CKMT1A, CKMT1B, COL4A5, COPS7B, COQ9,
CRIP2, CTAGE8, CTC-487M23.8, CYB5R1, DAQB-143M3.10, DCAF11, DCAF13P3, DCP1B, DCTN1, DDI2, DEGS1, DNASE1L1, DPY19L2P3, DTWD1, EIF4BP7, ELMOD2, ELOVL1, EXOSC4, FAM204BP, FBN2, FCGR1BP, FERMT1, FOLH1, FOXG1, FRG1BP,
FRG1FP, FRG1HP, FSAF1, GNB2, GOLGA2P10, GOLGA6L4, GPATCH11, GSTM5, GTF2IP4, GUCY1A1, GUSBP1, H2AC19, H2BC18, H2BC4, H2BC6, H2BC9, HEATR6, HES7, HEXIM1, HILPDA, HMBS, HMGN1P15, HOXB3, HOXB4, HOXB5,
HOXB6, HOXB8, HSP90B2P, IDH1, IDH3G, IFT54, IFT70A, IGSF9, INCA1, INCENP, INSIG2, INTS10, IRX2-DT, IRX5, JADE3, KBTBD3, KCTD3, KDM4A, KLHL28, KRT24, LAGE3, LCK, LFNG, LHX1, LINGO4,
LL22NC03-80A10.6, LMO4, LZTS2, MAPK9, MBIP, MBLAC2, MCEE, MDGA2, METTL15P1, MFSD2A, MSANTD4, MTERF4, MTIF2, MTND5P18, MYG1, NDUFV1, NPM1P9, NPRL2, NR1H3, NVL, OLFM2, OTX1, OVOL2, PACSIN1, PARP4,
PDIK1L, PET117, PHB2, PHRF1, PITPNC1, PITX2, PLCG2, PLEKHA8P1, PLEKHS1, PMS2, PODXL2, POLR2I, POR, POU3F2, PPAT, PPP1R3C, PPP1R3D, PPP1R9B, PRDM4, PRDX5, PRKAB2, PRR15L, PURA, PYM1, R3HCC1,
RAB11FIP2, RAD17P1, RBM45, RCC2, RNF121, RNF43, RP11-178C3.6, RP11-213G2.1, RP11-21G15.1, RP11-252I14.1, RP11-313P13.4, RP11-353N4.5, RP11-382H24.2, RP11-641D5.1, RP11-701H24.9, RP11-717K11.2, RP11-756P10.3, RP11-775J23.2, RP13-726E6.2, RP3-461F17.3, RPL21P3, RPS10-NUDT3, RPSAP52, RRAGB, SCCPDH,
SCRIB, SEC14L1P1, SEMA6D, SEPTIN9, SETD1A, SLC16A6P1, SLC24A5, SMG5, SOX2, SP110, SPARCL1, SPIN2A, SPIN3, ST13P15, SUPT4H1, SUPT5H, SYDE2, TAF6L, TBX2, TCF24, TCHH, TCTN3, TDRD1, TFAP2A, THYN1,
TIMCC, TMEM129, TNIP2, TOGARAM1, TRAK2, TWIST1, TXNIP, UBA5, UBXN1, USH2A, VASN, VPS26B, WFIKKN1, ZBED8, ZBTB14, ZBTB24, ZDHHC18, ZNF174, ZNF398, ZNF420, ZNF485, ZNF507, ZNF511, ZNF710, ZSCAN16

Gene list: Tnfα Exposes Latent Gro-Seq GSE59531 3
Study: GSE59531
